Organism: Rattus norvegicus
Source: Enrichr library DrugMatrix
Set type: genes differentially expressed in rat or human cells and tissues after a compound
Resource: https://ntp.niehs.nih.gov/drugmatrix/

Up-regulated or higher (313):
Pemt, Nudt21, Lsr, Decr1, Hprt1, Ndufb5, Sdf2l1, Serpina3n, Sult1b1, Luc7l2, Kat2b, Mrpl53, Cib1, Glyatl2, S100b, Psme1, Vps25, Cdc42, Apoa1, Trappc6a, Serping1, Zfand6, Rnls, Map2k5, Apcs,
Smim14, Cops9, Thnsl2, Rpl21, Agxt2, Grpel1, Sod1, Kansl1l, Txndc15, Pfkfb1, Rbm8a, Cox14, Orm1, Mat1a, Shmt2, Selenow, Ephx1, Rab11a, Hspa8, LOC685548, Cyp2e1, Mbl1, Unc50, Rnf7, Apoa2,
Plau, Cept1, Prdx1, Ctsl, Hspe1, Gnmt, Alad, Naxd, C9, Isyna1, Atp5po, Rnf128, Phpt1, Slc38a3, Spp2, Tmem218, Sec11a, Gstt3, Ndufb8, Ces1e, Adi1, Pdcd6ip, Marchf6, C1galt1c1, Cela1,
Use1, Aif1, Serpina3m, Myd88, Slc25a20, Timm8a1, Eef1b2, St3gal6, Pgap6, Cdo1, Washc3, Sds, Actr3b, Gchfr, LOC679725, Amacr, Hacd2, Polr2g, Cyp2c6, Rpl10a, Dpyd, Psmb3, Slco2b1, Vmp1, Tmem256,
Col18a1, Hacl1, Otc, Psma2, C5h1orf50, Clu, Isca2, Tmem205, Slc7a7, Naxe, Ethe1, Acta2, Mrps7, Mrps12, Yipf1, Pon1, Rbis, Ypel3, Rps20, Ugt2b15, Mif, Myh9, Havcr1, Dram2, Chmp5,
Eif4ebp1, Erlin1, Ptgr1, Anapc5, Stradb, Pdlim1, Sdc2, C8b, Itih3, Timm13, Fcgrt, Camk1, Osgin1, Cyp2f4, Atp5pb, Enpp2, Ndufb11, Wbp2, Cbr4, Insig2, Cpt2, Avpr1a, Polr2f, Mgst1, Cstb,
Smim8, Cmc1, Ap2m1, Cops6, Tnfrsf9, Psmc1, Timm23, Mgmt, Olig1, Tpt1, Nme1, Tmem147, Vps29, Snx2, Eif4a1, Snx3, Psmb2, Proc, Mrps33, Gemin6, Park7, Ephx2, Nek7, Pttg1ip, Rack1,
Cr1l, Mrpl41, Plekhb1, Selenof, Tm4sf4, Pgam1, Emc3, Ndufa5, Apoo, Apoe, Rapgef4, Npm1, Eif2b4, Ppp1cc, Mrps25, Clic2, Fahd2a, Psma4, Eif3h, Gadd45gip1, Rps6, Asgr1, Calm2, Copb2, Kcna2,
Fndc3a, Abcb11, Wfdc2, Dpys, Tsku, Mal2, Psma6, Bud31, Psmd6, Cdc50a, SULT1C1, Adtrp, Xylb, Cd74, Cd14, Cyp2a2, Fabp7, Akr7a3, Micos10, Ctsc, Crot, C1qbp, Sult1e1, Ugdh, Abca8a,
Nipsnap1, Lypla2, Cyp3a18, Rpl18, Cd63, Pnrc1, Parl, Klkb1, Mrpl32, Bet1, Cdkn1a, Pbld1, Dhtkd1, Bcas2, Pkdcc, Cd3d, Rps19, Tbca, Cox19, Atp6v1f, Sec31a, Mrps9, Masp2, Dctpp1, Ces1c,
Gmppa, Sub1, Abhd8, Golga7, Dusp11, Crym, Zfp189, Socs2, Larp7, Tuba1b, Pfdn1, Slc10a1, Tspan12, Rps10, Tmbim6, Ssna1, Cdh1, Ttc1, Hmgcs1, Ndufa3, Cyp2c22, Inmt, Prdx4, Osbpl9, RGD1564906,
Gjb1, Psmb7, Sccpdh, Dynll1, Xirp1, Pnrc2, Kynu, Cpt1a, Cyp4f6, Fkbp11, Sar1b, Rheb, Gckr, Mobp, Hikeshi, Selenbp1, Idi1, Gstm1, Gsta3, Slc40a1, Sdcbp, Tmem50a, Fmo1, Hsd17b10, Nedd8, Tram1,
Enpep, Cyb5a, Nupr1, Il1rap, Mrpl17, Slc3a2, Cyp1a2, Acads, Cuta, Nme2, Cyp11b1, Rpl6

Down-regulated or lower (287):
Alb Rpl12 Mxd4 Eif2s2 Pabir1 Lcat Rps15 Cisd1 Cycs Echdc1 Wbp1l Tacr1 Apoa5 Anapc11 Snw1 Fads2 Fetub Qprt Tcp1 Stat2 Pgrmc1 Kank1 Ibsp Gusb Eif5
Rad23b Eci3 Hnrnpm Tars1 Phb2 Fth1 Atf3 Gldc Etf1 Hmga2 Prph Ndufb7 Pmvk Popdc2 LOC120101643 Slc25a25 Mgat4b Lyz2 Atp5f1a Tsc22d1 Hrg G0s2 Tmub1 Ca3 Rps17
Sigmar1 Chst10 Slc22a18 Mgat3 Btg2 Auh Sqor Nptxr Txnip Rps11 Gamt C1qb Enpp3 Inhbe Sdhb Slc19a2 Ldhal1 Lipc Lamp1 Stat3 Plbd2 Sert1 Khk Comt Srd5a1
Zc3h15-ps3 Abhd14b Serpind1 Atp5f1c Tmcc2 Son Atp5mc1 Psmb4 Glul C1qc Rps3a Urah Sumo3 Stard10 Glod5 Pnp Dusp3 Cpne3 Furin Rnase4 Alcam S100a9 Pgk1 Serpina3c Dstn
Tmem176a Gc Hadhb Sec22b Cp Tspan31 Icam1 Hspa5 Sc5d Slpi Trnt1 Rnpep Pxmp2 Ftcd Vtn Serpina10 Uqcrc2 Atp2b1 S100a4 Cxcl12 Ddx6 Csad C1qa Akr1d1 Arcn1
Herpud1 Hao2 Ifrd1 Prg2 Acadl Rarres2 Ppa1 C4bpb Samm50 Sdhd Pecr Dnpep Azgp1 Apoc1 Pigr Creg1 Adh1c Suclg1 Dgat2 Baat Fasn Puf60 Tmed7 Lman1 Acadm
Adipor2 F10 Hsd17b6 Cope Msrb1 Slc38a4 Mrps5 C4bpa Tfrc Cyp7a1 Dmac1 Uqcrh Acly Churc1 Gda Fbp1 Csrp1 Serp1 Alas2 Eef1g Pmpca Gls2 Tmem14c Mrpl42 Ahcy
Phlda3 Pts Prodh2 Ppp1r3c Capn15 Cavin3 Gadd45a Atp5mf Bsg Txn1 Fads1 Ece1 As3mt Plac8 Ehhadh Amfr Cpb2 Fabp1 Tubb4b Ddc Cxcl1 Pcbp1 HSD3B Plpp3 Nlgn2
Acsl1 Tst Prelid1 Eif4g2 Tln1 Acaa2 Galnt2 Cxxc5 Tprg1l Perp Nr1h3 Slc7a9 Ndufaf8 Gbe1 Cyp3a23-3a1 C10h5orf15 Msmo1 P4hb Dapk1 Msl2 Trappc13 Copz1 Ppp2ca Uso1 Acp2
Cisd3 Akr1a1 Aldh6a1 Fyttd1 Gucy1b2 RGD1561181 C3 Gnb1 Fgb Acox2 Rida Cib2 Nt5e Tmed9 Rpl39 Selenop Nfe2l2 Atp5mc2 Acadvl Ier2 Macrod1 Clta Mvd Bckdhb LOC100125365
Cbs Id2 Atp5mc3 Pah RGD1565889 Psmd2 Mvk Desi2 Abcc6 Chpt1 RT1-Da Slc25a10 Maob Vkorc1 Btf3 Pck1 Rbp1 Pklr Gsta2 Tnfsf12 Dhrs1 Cdv3l1 Dusp2 Aldh3a2 Oaf
Vdac2 Med1 Adora3 Stac3 Akr1c14 Dnajc3 Hp Ubl4a Ldha RGD1565157 G6pc1 Itih4

Gene list: Genistein-375 mg/kg in Corn Oil-Rat-Liver-5d
